DTP3_NCI-H2030
Homo sapiens, Harmonizome dataset Tahoe Therapeutics Tahoe 100M Perturbation Atlas

DTP3 perturbation in NCI-H2030 cell line (Tahoe Therapeutics)

Set type: drug perturbation
Association: gene-drug perturbation associations by differential expression of gene following drug perturbation
Measurement: gene expression by RNA-seq

Increased expression (100):
GRAMD1B, AKAP12, DYNC1H1, ANKRD11, MACF1, MYH9, EEF2, TRIO, SAMD4A, HSP90AB1, APP, TPM3, FAM107B, FMNL2, SMAD3, DST, CMIP, HNRNPH1, HNRNPA1, UBASH3B, DOCK4, RPL3, PLOD2, RPS12, CFLAR,
NDRG1, RPS4Y1, IGFBP3, RPL37A, HSPA8, KTN1, EGFR, HNRNPA2B1, PLEC, ASPH, DOCK5, SRRM2, AKAP13, NPM1, SMOC1, SPTBN1, ACTN1, HIVEP2, CRIM1, AHNAK, NAP1L1, TBC1D8, MYOF, KDM3A, RPL31,
YBX3, FNDC3B, HLA-B, TAF15, PFKP, DNAJC5, NFAT5, RPS3, SVIL, GPRC5A, MSN, TNIP1, HNRNPU, HNRNPA3, FLNB, ATXN1, LPP, AGO2, UBR4, APLP2, MAP4K4, CTBP2, BNIP3L, SFTPA2, CYTH1,
ZFHX3, SPIRE1, HNRNPM, ABTB2, FLNA, KLC1, SQSTM1, UBAP2L, NRG1, HLA-A, HYOU1, LDHA, SUPT5H, NUMA1, PRKAR1A, RPL37, PFKFB3, CAP1, ASAP2, ARHGEF28, ZFAND3, PCBP2, RPS17, SRSF5, SFPQ

Decreased expression (100):
GAPDH, FTL, HSP90AA1, TMSB10, TFPI2, FTH1, HSPA5, IGF2, RPS21, PM20D1, TM4SF1, PFN1, FGB, RPL19, RPL8, ROBO2, S100A10, S100A6, IER3, GNAS, PTMA, PABPC1, RPS5, ERO1A, S100A9,
EGR1, RHOA, RPLP0, RPLP1, SERF2, RAB7A, ARIH1, HMGB1, TOP2A, HMGA1, ATP5F1B, SRGN, CITED2, LANCL1, FGG, RPL34, SCD, DENND4A, PHLDB2, TPT1, TAF1D, SEMA3C, RPS16, RPS25, POTEF,
ASTN2, NQO1, ACTG1, ECT2, MIS18BP1, PPDPF, SLC38A1, LRPPRC, TUBB, RPS24, TRMT112, IGFBP4, RPL23A, SEMA3A, EIF1, TUBA1B, NSUN6, MYL12B, CENPF, PTGS2, ATP5F1E, UBC, SLC38A2, RPS15, NUCKS1,
RPS20, TPX2, NUSAP1, BHLHE40, RAB1A, RBM25, CENPE, RPS23, ARL6IP1, RPL32, NOP58, TAGLN2, ATP1B3, GSTP1, STAU1, KCNQ5, SLC7A11, RPL28, RAN, SMC4, USP15, HSPB1, NCOA7, ITFG1, CHCHD2
